Set: AD-94-EX35_0.1uM
Species: Homo sapiens
Database: Harmonizome dataset NIBR DRUG-seq U2OS MoA Box Gene Expression Profiles
Description: Dose=0.1uM, Pretomanid (Novartis, 456199)
Link: https://pubchem.ncbi.nlm.nih.gov/compound/456199
Set type: drug perturbation
Association: gene-drug perturbation associations by differential expression of gene following drug perturbation
Measurement: gene expression by RNA-seq

Increased expression (21):
- CCNI (cyclin I)
- PRR11 (proline rich 11)
- PLIN3 (perilipin 3)
- SMARCC2 (SWI/SNF related BAF chromatin remodeling complex subunit C2)
- PMEPA1 (prostate transmembrane protein, androgen induced 1)
- TXN2 (thioredoxin 2)
- INHBA (inhibin subunit beta A)
- COX8A (cytochrome c oxidase subunit 8A)
- LARP1 (La ribonucleoprotein 1, translational regulator)
- SET (SET nuclear proto-oncogene)
- VPS72 (vacuolar protein sorting 72 homolog)
- TRAM2 (translocation associated membrane protein 2)
- MRPS18B (mitochondrial ribosomal protein S18B)
- ZCRB1 (zinc finger CCHC-type and RNA binding motif containing 1)
- AHCYL1 (adenosylhomocysteinase like 1)
- MYDGF (myeloid derived growth factor)
- BCL2L12 (BCL2 like 12)
- ZBTB20 (zinc finger and BTB domain containing 20)
- CBX6 (chromobox 6)
- ARL4C (ARF like GTPase 4C)
- TMEM223 (transmembrane protein 223)

Decreased expression (30):
- NFKBIA (NFKB inhibitor alpha)
- SF3B6 (splicing factor 3b subunit 6)
- MYL6 (myosin light chain 6)
- RPL11 (ribosomal protein L11)
- LRRC37B (leucine rich repeat containing 37B)
- MAGED1 (MAGE family member D1)
- CDKN3 (cyclin dependent kinase inhibitor 3)
- RAB5IF (RAB5 interacting factor)
- RXYLT1 (ribitol xylosyltransferase 1)
- RPL32 (ribosomal protein L32)
- RTRAF (RNA transcription, translation and transport factor)
- MORF4L2 (mortality factor 4 like 2)
- LDHB (lactate dehydrogenase B)
- ZNF740 (zinc finger protein 740)
- RPL7 (ribosomal protein L7)
- RPS20 (ribosomal protein S20)
- RPL4 (ribosomal protein L4)
- RCN1 (reticulocalbin 1)
- C1QBP (complement C1q binding protein)
- NUTF2 (nuclear transport factor 2)
- RPL5 (ribosomal protein L5)
- PRIM2 (DNA primase subunit 2)
- RINT1 (RAD50 interactor 1)
- DDB2 (damage specific DNA binding protein 2)
- RPS4X (ribosomal protein S4 X-linked)
- RRM2 (ribonucleotide reductase regulatory subunit M2)
- TUBD1 (tubulin delta 1)
- RPS15A (ribosomal protein S15a)
- CACNA1A (calcium voltage-gated channel subunit alpha1 A)
- RPS8 (ribosomal protein S8)
